Organism: Homo sapiens
Source: DSigDB
Evidence: expression signature from Connectivity Map microarrays

Up in PC3 cells (14):
AKAP12 AQP3 ARL14 CD55 CEMIP CTH GPRC5A IL33R ISG20 PTGES PTGS2 STC1 TGFB2 TNFSF15

Compound: 15(S)-15-methylprostaglandin E2
